Organism: Homo sapiens
Source: Harmonizome dataset NIBR DRUG-seq U2OS MoA Box Gene Expression Profiles
Set type: drug perturbation
Association: gene-drug perturbation associations by differential expression of gene following drug perturbation
Measurement: gene expression by RNA-seq

Increased expression (277):
FTH1, FTL, UPP1, MT2A, BEST1, EIF4EBP1, SLC3A2, MMP3, TIMP1, TAGLN, HMOX1, SQSTM1, ATP6V0B, SLC1A5, LY6E, SPANXB1, SERF2, NUPR1, BLVRB, TXNRD1, ATF4, PPDPF, MYEOV, BCAP31, SH3BGRL3,
SPHK1, SPNS1, SLC52A2, SSR3, HRNR, SELENOM, RPL29, SERPINE1, RPS19BP1, GRINA, ZNRD2, CD63, PYCR1, MAP2K3, ALG3, TMBIM6, LTBR, NQO1, IMP4, TRIM16, PEA15, ETV4, ZNF593, EXOSC4, TIMM13,
ITGB5, KIFC3, LINC02762, RHOG, AUP1, KISS1, NOP16, M6PR, TNFRSF12A, NME1, AIFM2, MAFF, SPRR2D, PPIF, RNASEK, YDJC, COMT, TRIB3, TOMM5, SPANXA1, RPLP1, CCND2, OAZ1, TAF10, C11orf68,
CIB1, CDPF1, FOSL1, MFSD2B, SERP1, GCAT, SDC4, SLC25A19, IFRD2, CTPS1, LETM2, GDF15, SLC20A1, FXYD5, BLOC1S1, RXYLT1, NME1-NME2, PRDX5, SLC25A21, PHGDH, MT1E, POMGNT1, TNFRSF10B, CEBPB, GPATCH4,
RNASEH2C, MANBAL, GSTP1, TRAF1, PRDX1, AVPI1, BAG1, TMEM147, YBX3, MRPL12, VGF, ANKRD11, PFDN2, ESRRA, PCBD1, GADD45GIP1, TXNL4B, CDC42EP1, NCBP2AS2, SOD1, PDRG1, RPS2, RABEPK, ETV5, TIMM50,
TVP23C-CDRT4, CDK5RAP2, SLC7A11, RPL18A, CD44, CLU, NOP10, SCG5, RBM19, CALY, MAD2L2, CSNK1E, SHMT2, LY6K, PLEKHB2, APRT, TMEM208, CHLSN, NFKBIE, EIF3G, CAPN15, REEP5, EEF1AKMT4, BOLA2B, MTLN,
LAMB3, HAX1, UFM1, HKDC1, RHOC, TARDBP, NME2, GSR, FOXD1, TM4SF1, MRPL52, NSMCE1, YIF1A, ID1, ABHD2, PFN1, URM1, CSRP1, SUN3, EMC3, SMAGP, G6PC3, LSM10, RBM42, ITPA,
ERGIC3, RPP21, PSMB3, DCTPP1, AIMP2, SCAMP3, PSMB5, UROD, SNU13, PLOD1, DUSP3, PLOD3, SLC16A6, DESI2, NSMF, OCIAD2, GSTO1, SRXN1, RPS15, CSNK2B, SNRPB, SHISA5, GRN, NUDC, MDH2,
SNX8, CTTN, CD40, GPR176, PHLDA3, VSTM1, CD81, DVL1, UBA52, POLR3H, TUSC2, NAT8, MYL9, DCLK1, DHRS3, AP1S1, RHOF, CIAO2B, NOTCH2NLC, PSMB2, NFKB2, OLAH, RSL1D1, AEN, SYNGR2,
UCK2, PPY, RSL24D1, GPR3, PTX3, MYL12B, PLEKHF1, LRRC59, CBR1, BEX2, LPXN, EMG1, RNF145, EMILIN2, GPANK1, SIGMAR1, SERPINB8, SAA2, FGF1, DCTD, VMA21, PPT2, HSF1, RFTN1, AGTRAP,
TNIP1, TTC9B, PLAU, PHC2, CD163L1, TMEM258, SEC61A1, SNX22, NAT9, TMEM141, NSUN5, ERCC1, SYTL3, MFGE8, AK2, RPL37, SF3B6, EIF3D, BUD23, IRAK1, PSMB1, RNF181, CHPF, RNASE7, SLC25A39,
HM13, HMGA1

Decreased expression (414):
DHRS2, MAGED1, TMSB4X, TPM1, KRT75, PDLIM1, RRM2, DTYMK, KRT17, IDH2, CXCL14, PCLAF, EDN2, PLCXD1, RBP1, TFDP1, TUBB, CPA4, MXD3, SCD, SLC12A7, PHPT1, LAMA5, GSN, HSPB1,
GADD45B, GINS2, CENPM, ERG28, ALOX5, WNT6, ADGRG1, IGFBP5, PAFAH1B3, RNF187, BMP4, RPL22L1, MFAP2, HAPLN1, SSC4D, SMIM29, S100A10, TK1, AP1M2, JPT1, GSTM4, TMEM37, CDKN3, CDKN1C, LAMTOR4,
TNNI3, ANXA2, PRAME, DDAH2, RPS3, ARL4C, IMPA2, PTMA, STMN1, LOXL4, UQCRC1, TNNT2, JUND, DNAJB1, AHNAK2, TNS3, WNT11, CNN3, DDB2, PCYT2, MAB21L4, TNNT1, FXYD6-FXYD2, S100A2, PGM1,
SDF2L1, MARCKSL1, SEMA3B, LPCAT3, TGFBI, MAGED4B, GLIPR2, FADS2, GAS6, FES, PTRHD1, LOXL1, EEF1A2, CRIP2, SERPINH1, NREP, ROGDI, C1orf198, HSPA1A, TLN2, RPL34, PTP4A3, CNN1, FDFT1, HNRNPD,
CCNI, MTHFD1, LRRN1, ZNF467, MAP1B, THOC6, NXN, LMBR1, CRELD2, LMCD1, SNRPN, RPL32, CDC42EP3, PDXK, DNAJB2, DHCR7, PEF1, RAB15, GLS2, SNRPA, GSTZ1, ZSCAN2, CALM2, AKIP1, GPC1,
FKBP1B, CLIC3, MCM5, MSMO1, DYSF, UNC13D, FSCN1, C1QTNF2, TP53I3, FOXO6, SREBF1, SOX4, CNPY4, APLP1, HSD17B4, NAA38, RAB11FIP4, COL16A1, ARVCF, NUDT16L1, SELENOH, ARHGEF40, SH3D19, DEPP1, FASN,
KRT80, NCAPH2, GP6, SYNPO, PXMP2, PDZD2, COMTD1, ACKR3, CZIB, CDKN2D, TPI1, PARP2, COX8A, ARL2, RAB32, RHOBTB3, TGM1, TCEAL2, TOP2A, HAGHL, KRT8, ASH2L, SFPQ, PLCB3, EPHB6,
NUDT14, RBM3, GNAS, NFIB, SIVA1, MVD, YWHAH, TIA1, COL1A1, REXO2, RPL13A, CHD4, ANAPC15, BIRC5, TBCD, CITED2, EEF1D, RABAC1, ANAPC11, FUS, EID1, PAQR4, RPL12, RTN4R, PINK1,
SLC25A1, TP53I11, CIRBP, ESYT1, LYPD1, SCX, PFDN1, SYT17, GPRC5A, IRS1, CCDC167, ABLIM1, DNAJC1, EIF4EBP2, MN1, ZXDB, SH3BP5, TCF25, MYL6, NBEAL1, PCOLCE, MCM7, HNRNPC, YWHAQ, CBX2,
SHC2, CSDC2, LDHA, CRABP2, DNMT1, FDPS, GPC4, ATP5F1A, PCBP4, FOXS1, KRT10, PIF1, JUP, SDC2, CDKN2C, CALM1, MTOR, ADD1, TCF19, MUSK, VPS72, POMT1, PKN3, HEXD, PCLO,
HNRNPA1, PDIA4, NES, SSH3, SYNGR1, MYH9, HES6, PI4KA, TYMS, MMP24, YPEL1, IFT22, DBI, C1QTNF12, TSTD1, PEPD, TMEM237, DCTN2, CDK2AP2, CSDE1, SLC33A2, RAB34, RAP2B, NDRG3, LRRC20,
GSTK1, DCTN3, CD70, ASIC1, SMARCB1, HR, GALK1, CARHSP1, PGRMC2, CDK4, ASRGL1, TBC1D31, HSPA8, NEFL, CSE1L, CMTM3, DGCR2, CNFN, BOD1, UGP2, SUMO2, STRA6, CLDN4, SOCS1, SAC3D1,
MXRA8, FBXO2, HMGCS1, ANP32A, ARL3, SRSF2, PLCD1, KRT81, METRNL, ABHD12, CCDC102A, PIANP, RIPOR2, EMC9, MCM6, DNAJC9, PMM1, AP2M1, F2R, MYBL2, TMSB15B, EFNA1, S100A3, CDA, MYH10,
NUCKS1, MRGBP, CTXN1, RCOR3, CCT7, MAF, EDIL3, C1orf53, FIBCD1, MB21D2, KPTN, ARSI, HBP1, ANXA6, ALDH3B1, MYRF, KREMEN2, PRKCZ, FCGRT, ZDHHC12, ANXA8L1, SLC25A3, FSTL1, RASGRP2, PALLD,
PLAT, DPYSL3, ZWINT, NDUFS2, KPNB1, ZMYM3, ETHE1, HNRNPDL, USP5, HSPA5, DCHS2, FRMD5, CYB5A, BNIP3L, PALM, LCTL, TUBB2B, SLC25A5, AARD, SYNGR3, SARS2, INSIG1, UBE2C, AP3S1, ANKRD2,
DALRD3, L1CAM, CASP6, GINS4, KPNA2, MUC3B, RPS4X, YWHAE, HNRNPAB, FAM20C, SHOC1, PPP1CA, CHURC1-FNTB, AAAS, CENPA, SDC1, PPOX, KIF20A, XRCC6, LDLRAD4, MISP, RPL5, NF2, WFS1, COBL,
SLC29A4, EHD2, NONO, DUT, TMEM106C, MAPK8IP1, HYAL2, TSC22D1, PAF1, RAD9A, HNRNPA2B1, TDRD3, RPL10A, PGAM4

Gene list: BE-27-XF09_10uM
Dose=10uM, (4S,8aR,12S,12aR)-12-hydroxy-4-methyl-4,5,6,7,8,8a,12,12a-octahydro-1H-3-benzoxecine-2,9-dione, bacterial DNA Primase Inhibitors;tat Inhibitors targeting PRIM1 (Novartis, 637324)
Link: https://pubchem.ncbi.nlm.nih.gov/compound/637324
